Organism: Homo sapiens
Source: Harmonizome dataset Carcinogenome Chemical Perturbation Carcinogenicity Signatures
Set type: small molecule perturbation
Association: gene-small molecule perturbation associations by differential expression of gene following small molecule perturbation
Measurement: gene expression by L1000 assay

Increased expression (51):
- CYCS (cytochrome c, somatic)
- NMU (neuromedin U)
- MYLK (myosin light chain kinase)
- GPATCH8 (G-patch domain containing 8)
- SNAP25 (synaptosome associated protein 25)
- ADRB2 (adrenoceptor beta 2)
- E2F2 (E2F transcription factor 2)
- CSK (C-terminal Src kinase)
- LAGE3 (L antigen family member 3)
- MSRA (methionine sulfoxide reductase A)
- ST3GAL5 (ST3 beta-galactoside alpha-2,3-sialyltransferase 5)
- CARMIL1 (capping protein regulator and myosin 1 linker 1)
- P4HTM (prolyl 4-hydroxylase, transmembrane)
- MAMLD1 (mastermind like domain containing 1)
- NOL3 (nucleolar protein 3)
- SLC27A3 (solute carrier family 27 member 3)
- ABHD6 (abhydrolase domain containing 6, acylglycerol lipase)
- IQGAP1 (IQ motif containing GTPase activating protein 1)
- ZNF589 (zinc finger protein 589)
- COL11A1 (collagen type XI alpha 1 chain)
- RAB33A (RAB33A, member RAS oncogene family)
- NEUROD6 (neuronal differentiation 6)
- PDLIM1 (PDZ and LIM domain 1)
- TIAM1 (TIAM Rac1 associated GEF 1)
- PTPRM (protein tyrosine phosphatase receptor type M)
- SPTAN1 (spectrin alpha, non-erythrocytic 1)
- GABRG2 (gamma-aminobutyric acid type A receptor subunit gamma2)
- HLA-DRA (major histocompatibility complex, class II, DR alpha)
- RNF167 (ring finger protein 167)
- DYNLT3 (dynein light chain Tctex-type 3)
- ITIH5 (inter-alpha-trypsin inhibitor heavy chain 5)
- FRZB (frizzled related protein)
- KCNA5 (potassium voltage-gated channel subfamily A member 5)
- DUSP11 (dual specificity phosphatase 11)
- SRC (SRC proto-oncogene, non-receptor tyrosine kinase)
- BIRC2 (baculoviral IAP repeat containing 2)
- ST18 (ST18 C2H2C-type zinc finger transcription factor)
- GATA2 (GATA binding protein 2)
- GPR19 (G protein-coupled receptor 19)
- SPCS1 (signal peptidase complex subunit 1)
- TEX15 (testis expressed 15, meiosis and synapsis associated)
- ETFA (electron transfer flavoprotein subunit alpha)
- CD74 (CD74 molecule)
- MYOZ1 (myozenin 1)
- GDF3 (growth differentiation factor 3)
- MAPK1IP1L (mitogen-activated protein kinase 1 interacting protein 1 like)
- SINHCAF (SIN3-HDAC complex associated factor)
- NOSIP (nitric oxide synthase interacting protein)
- CHCHD2 (coiled-coil-helix-coiled-coil-helix domain containing 2)
- LOC122526780 (uncharacterized LOC122526780)
- ATP5PO (ATP synthase peripheral stalk subunit OSCP)

Decreased expression (32):
DUSP6, GDF15, CCNB1, MRPS2, MAP7, SCAND1, RFC2, DNTTIP2, OXA1L, ADI1, HEATR1, NR2F6, DHRS7, AZGP1, GNA11, CD58, MAP4K4, CDC25B, MAPK13, SNCA, RRP12, EFNA1, EVA1B, RAB8A, DENND10,
CCNB2, EPB41L4B, HSD17B2, ACAA1, C8A, LRP3, FAM32A

Gene list: CRCGN011_HEPG2_24H:E16
hydrazine sulfate 5.0 um perturbation at 24 h in HEPG2 (Carcinogenome)
